Organism: Homo sapiens
Source: Harmonizome dataset CMAP Signatures of Differentially Expressed Genes for Small Molecules
Set type: small molecule perturbation
Association: gene-small molecule associations by differential expression of gene following small molecule perturbation
Measurement: gene expression by microarray

Increased expression (98):
- AMACR (alpha-methylacyl-CoA racemase)
- ANKRD26 (ankyrin repeat domain 26)
- APBA1 (amyloid beta precursor protein binding family A member 1)
- APP (amyloid beta precursor protein)
- ARHGEF38 (Rho guanine nucleotide exchange factor 38)
- ATF3 (activating transcription factor 3)
- BAZ2A (bromodomain adjacent to zinc finger domain 2A)
- CASP2 (caspase 2)
- CD53 (CD53 molecule)
- CD79A (CD79a molecule)
- CDH10 (cadherin 10)
- CHAC1 (ChaC glutathione specific gamma-glutamylcyclotransferase 1)
- CLCN5 (Cl-/H+ antiporter 5)
- CNNM2 (cyclin and CBS domain divalent metal cation transport mediator 2)
- COL1A1 (collagen type I alpha 1 chain)
- CPT1A (carnitine palmitoyltransferase 1A)
- CREM (cAMP responsive element modulator)
- CRYAB (crystallin alpha B)
- CSHL1 (chorionic somatomammotropin hormone like 1)
- CXCL8 (C-X-C motif chemokine ligand 8)
- CYB561 (cytochrome b561)
- CYP1A2 (cytochrome P450 family 1 subfamily A member 2)
- DENND2A (DENN domain containing 2A)
- DUSP8 (dual specificity phosphatase 8)
- DXO (decapping exoribonuclease)
- EHMT2 (euchromatic histone lysine methyltransferase 2)
- ELK3 (ETS transcription factor ELK3)
- EPPK1 (epiplakin 1)
- ERN2 (endoplasmic reticulum to nucleus signaling 2)
- FBXO46 (F-box protein 46)
- FLOT2 (flotillin 2)
- GLRX3 (glutaredoxin 3)
- GMPR (guanosine monophosphate reductase)
- GPR107 (G protein-coupled receptor 107)
- GPX3 (glutathione peroxidase 3)
- GTF2I (general transcription factor IIi)
- H2AC15 (H2A clustered histone 15)
- HAPLN1 (hyaluronan and proteoglycan link protein 1)
- HLA-DOA (major histocompatibility complex, class II, DO alpha)
- HMGA1 (high mobility group AT-hook 1)
- HMOX1 (heme oxygenase 1)
- HOXA1 (homeobox A1)
- HOXC8 (homeobox C8)
- HSPA6 (heat shock protein family A (Hsp70) member 6)
- IFIT2 (interferon induced protein with tetratricopeptide repeats 2)
- KIF5C (kinesin family member 5C)
- KLHL20 (kelch like family member 20)
- LSM4 (LSM4 homolog, U6 small nuclear RNA and mRNA degradation associated)
- MAP3K13 (mitogen-activated protein kinase kinase kinase 13)
- METTL5 (methyltransferase 5, N6-adenosine)
- MTA1 (metastasis associated 1)
- MTAP (methylthioadenosine phosphorylase)
- MYL4 (myosin light chain 4)
- NDE1 (nudE neurodevelopment protein 1)
- NDOR1 (NADPH dependent diflavin oxidoreductase 1)
- NF2 (NF2, moesin-ezrin-radixin like (MERLIN) tumor suppressor)
- NNMT (nicotinamide N-methyltransferase)
- NPEPL1 (aminopeptidase like 1)
- NUDT13 (nudix hydrolase 13)
- PHF20L1 (PHD finger protein 20 like 1)
- PICALM (phosphatidylinositol binding clathrin assembly protein)
- PITX1 (paired like homeodomain 1)
- PKP3 (plakophilin 3)
- PMCH (pro-melanin concentrating hormone)
- PTK6 (protein tyrosine kinase 6)
- PTPN11 (protein tyrosine phosphatase non-receptor type 11)
- RAB11B (RAB11B, member RAS oncogene family)
- RAB4B (RAB4B, member RAS oncogene family)
- RALGDS (ral guanine nucleotide dissociation stimulator)
- RANBP1 (RAN binding protein 1)
- RARA (retinoic acid receptor alpha)
- RPL14 (ribosomal protein L14)
- RRN3P1 (RRN3 pseudogene 1)
- SARM1 (sterile alpha and TIR motif containing 1)
- SEMA4G (semaphorin 4G)
- SKIL (SKI like proto-oncogene)
- SLC7A11 (solute carrier family 7 member 11)
- SOX12 (SRY-box transcription factor 12)
- STIM1 (stromal interaction molecule 1)
- STX6 (syntaxin 6)
- SYMPK (symplekin scaffold protein)
- TAF15 (TATA-box binding protein associated factor 15)
- TBX19 (T-box transcription factor 19)
- THOC5 (THO complex subunit 5)
- TLR5 (toll like receptor 5)
- TRIM25 (tripartite motif containing 25)
- TUBA3C (tubulin alpha 3c)
- TUSC3 (tumor suppressor candidate 3)
- TXNRD3 (thioredoxin reductase 3)
- UTY (ubiquitously transcribed tetratricopeptide repeat containing, Y-linked)
- VPS26C (VPS26 endosomal protein sorting factor C)
- WDR25 (WD repeat domain 25)
- ZFYVE9 (zinc finger FYVE-type containing 9)
- ZNF219 (zinc finger protein 219)
- ZNF609 (zinc finger protein 609)
- ZNF675 (zinc finger protein 675)
- ZNF768 (zinc finger protein 768)
- ZNF93 (zinc finger protein 93)

Decreased expression (100):
ADAMTS1, ANAPC2, B3GNT2, BAHCC1, C11orf71, C5, CALCOCO1, CAMTA2, CCNE1, CCP110, CDON, CEP112, CHMP6, CNNM4, CRADD, CRYBB2P1, CYP17A1, DDX31, DENND2B, DLK1, DNA2, DSE, DYNC1I1, DYNC2I1, EPHA4,
EYA4, FAM131B, GIT1, GLCE, GPR87, GRAMD4, H2AC25, HIRA, HSD3B2, ID3, IFI6, IL18, KDM5C, KIF16B, MAMLD1, MANBA, MCM9, MCMBP, MCTP1, MED24, MED9, MFGE8, MICAL1, MN1, MNS1,
MON1B, MT1F, MTNAP1, NBEAL2, NINJ1, NME5, NTSR1, PARN, PDE12, PDZD2, PISD, PLD2, PLD3, PPL, PRICKLE3, PRR3, RCBTB2, RIGI, RNF125, RNF19A, RPH3AL, S100A3, SCAI, SERPINB8, SH3TC2,
SLC22A4, SMPDL3A, SNPH, SREBF1, STAR, SUPT5H, TAOK1, TBXAS1, TGFB3, TH, TMCC2, TMEM184C, TMEM62, TPRA1, TRMU, TSKU, USP27X, WDR7, WNT7A, XPA, ZC3H12A, ZNF107, ZNF165, ZNF34, ZNF654

Set: nifedipine-7303
